Organism: Homo sapiens
Source: Enrichr library LINCS L1000 Chem Pert
Set type: genes differentially expressed after treatment with a drug or compound
Resource: https://clue.io/

Up-regulated or higher (24):
CTDSP2, BATF, CCDC144A, CCR1, ME2, INF2, PATJ, PLS1, PKIG, ZXDC, ITSN1, MPP3, DYNLL1, CIB2, KATNA1, POU3F2, DOCK2, ING1, ARID5B, ALG8, APBB2, CFLAR, CEBPD, ZWILCH

Down-regulated or lower (98):
- ACRV1 (acrosomal vesicle protein 1)
- ADAM5 (ADAM metallopeptidase domain 5 (pseudogene))
- ADAMTS9 (ADAM metallopeptidase with thrombospondin type 1 motif 9)
- ADGRA2 (adhesion G protein-coupled receptor A2)
- ADGRE3 (adhesion G protein-coupled receptor E3)
- ADI1 (acireductone dioxygenase 1)
- ADM (adrenomedullin)
- ADRB2 (adrenoceptor beta 2)
- ADSS2 (adenylosuccinate synthase 2)
- AKT1 (AKT serine/threonine kinase 1)
- ALAD (aminolevulinate dehydratase)
- AMD1 (adenosylmethionine decarboxylase 1)
- AMH (anti-Mullerian hormone)
- ANKHD1 (ankyrin repeat and KH domain containing 1)
- ANKRD12 (ankyrin repeat domain 12)
- ANKRD36BP2 (ankyrin repeat domain 36B pseudogene 2)
- ANXA11 (annexin A11)
- AP3S2 (adaptor related protein complex 3 subunit sigma 2)
- APPBP2 (amyloid beta precursor protein binding protein 2)
- ARAP3 (ArfGAP with RhoGAP domain, ankyrin repeat and PH domain 3)
- ARF1 (ARF GTPase 1)
- ARHGAP26 (Rho GTPase activating protein 26)
- ARHGEF40 (Rho guanine nucleotide exchange factor 40)
- ARL1 (ARF like GTPase 1)
- ARMC8 (armadillo repeat containing 8)
- ATP6AP2 (ATPase H+ transporting accessory protein 2)
- ATP6V1D (ATPase H+ transporting V1 subunit D)
- B4GALT1 (beta-1,4-galactosyltransferase 1)
- BAHD1 (bromo adjacent homology domain containing 1)
- BCAP29 (B cell receptor associated protein 29)
- BCL6 (BCL6 transcription repressor)
- BOP1 (BOP1 ribosomal biogenesis factor)
- BSPRY (B-box and SPRY domain containing)
- BTN3A1 (butyrophilin subfamily 3 member A1)
- CASP3 (caspase 3)
- CCDC40 (coiled-coil domain 40 molecular ruler complex subunit)
- CD47 (CD47 molecule)
- CD86 (CD86 molecule)
- CDKN2D (cyclin dependent kinase inhibitor 2D)
- CES3 (carboxylesterase 3)
- CIAO3 (cytosolic iron-sulfur assembly component 3)
- CNGB3 (cyclic nucleotide gated channel subunit beta 3)
- CNOT4 (CCR4-NOT transcription complex subunit 4)
- COASY (Coenzyme A synthase)
- COBLL1 (cordon-bleu WH2 repeat protein like 1)
- CRISP3 (cysteine rich secretory protein 3)
- CRK (CRK proto-oncogene, adaptor protein)
- CROCC (ciliary rootlet coiled-coil, rootletin)
- DCAKD (dephospho-CoA kinase domain containing)
- DCP1A (decapping mRNA 1A)
- DCPS (decapping enzyme, scavenger)
- DEGS1 (delta 4-desaturase, sphingolipid 1)
- DENR (density regulated re-initiation and release factor)
- DUSP3 (dual specificity phosphatase 3)
- EDA (ectodysplasin A)
- EED (embryonic ectoderm development)
- EFCAB14 (EF-hand calcium binding domain 14)
- ELK1 (ETS transcription factor ELK1)
- FOLH1 (folate hydrolase 1)
- GABRA5 (gamma-aminobutyric acid type A receptor subunit alpha5)
- GABRG2 (gamma-aminobutyric acid type A receptor subunit gamma2)
- GABRR2 (gamma-aminobutyric acid type A receptor subunit rho2)
- GDF2 (growth differentiation factor 2)
- GFI1B (growth factor independent 1B transcriptional repressor)
- GK (glycerol kinase)
- GMIP (GEM interacting protein)
- GPATCH3 (G-patch domain containing 3)
- GPX1 (glutathione peroxidase 1)
- GRK3 (G protein-coupled receptor kinase 3)
- GUCY1A2 (guanylate cyclase 1 soluble subunit alpha 2)
- H2BC5 (H2B clustered histone 5)
- HAL (histidine ammonia-lyase)
- HGFAC (HGF activator)
- HLA-DRA (major histocompatibility complex, class II, DR alpha)
- HSPA1A (heat shock protein family A (Hsp70) member 1A)
- IL1B (interleukin 1 beta)
- KIF14 (kinesin family member 14)
- KIFBP (kinesin family binding protein)
- LAGE3 (L antigen family member 3)
- MYL9 (myosin light chain 9)
- NALF2 (NALCN channel auxiliary factor 2)
- NUP133 (nucleoporin 133)
- PAFAH1B3 (platelet activating factor acetylhydrolase 1b catalytic subunit 3)
- PIP4K2B (phosphatidylinositol-5-phosphate 4-kinase type 2 beta)
- PSME2 (proteasome activator subunit 2)
- RAB31 (RAB31, member RAS oncogene family)
- RBM15B (RNA binding motif protein 15B)
- RPL39L (ribosomal protein L39 like)
- RRP12 (ribosomal RNA processing 12 homolog)
- RXYLT1 (ribitol xylosyltransferase 1)
- SATB1 (SATB homeobox 1)
- SMNDC1 (survival motor neuron domain containing 1)
- SPTAN1 (spectrin alpha, non-erythrocytic 1)
- STAT5B (signal transducer and activator of transcription 5B)
- TGFBR2 (transforming growth factor beta receptor 2)
- TIMM17B (translocase of inner mitochondrial membrane 17B)
- TPD52L2 (TPD52 like 2)
- ZC2HC1C (zinc finger C2HC-type containing 1C)

Set: CPC020 VCAP 24H-medroxyprogesterone 17-acetate-10.0
